wt1_17088532_huvec_lof_human_gpl570_gds2010
Homo sapiens, Harmonizome dataset GEO Signatures of Differentially Expressed Genes for Transcription Factor Perturbations

Study: GDS2010
Link: http://www.ncbi.nlm.nih.gov/geo/query/acc.cgi?acc=GDS2010
Set type: transcription factor perturbation
Association: gene-transcription factor associations by differential expression of gene following perturbation of transcription factor
Measurement: gene expression by microarray

Increased expression (51):
- DIPK1A (divergent protein kinase domain 1A)
- FAM91A1 (family with sequence similarity 91 member A1)
- SEC23IP (SEC23 interacting protein)
- SLC25A13 (solute carrier family 25 member 13)
- AURKB (aurora kinase B)
- DRC9 (dynein regulatory complex subunit 9)
- RCOR3 (REST corepressor 3)
- SENP3 (SUMO specific peptidase 3)
- SH3PXD2A (SH3 and PX domains 2A)
- PRDX2 (peroxiredoxin 2)
- KRTAP2-1 (keratin associated protein 2-1)
- RUVBL1 (RuvB like AAA ATPase 1)
- ORAI2 (ORAI calcium release-activated calcium modulator 2)
- PAWR (pro-apoptotic WT1 regulator)
- TAF6 (TATA-box binding protein associated factor 6)
- BLTP1 (bridge-like lipid transfer protein family member 1)
- CFB (complement factor B)
- SLCO4C1 (solute carrier organic anion transporter family member 4C1)
- INPP1 (inositol polyphosphate-1-phosphatase)
- MOXD1 (monooxygenase DBH like 1)
- TEAD1 (TEA domain transcription factor 1)
- CLIC4 (CLIC family member 4)
- ITPR3 (inositol 1,4,5-trisphosphate receptor type 3)
- PPP1R3D (protein phosphatase 1 regulatory subunit 3D)
- DHX34 (DExH-box helicase 34)
- LACC1 (laccase domain multifunctional purine nucleosidase 1)
- MAT2A (methionine adenosyltransferase 2A)
- NHSL1 (NHS like 1)
- PIGV (phosphatidylinositol glycan anchor biosynthesis class V)
- KANSL1L (KAT8 regulatory NSL complex subunit 1 like)
- LHFPL4 (LHFPL tetraspan subfamily member 4)
- TEAD2 (TEA domain transcription factor 2)
- PACC1 (proton activated chloride channel 1)
- RSPH10B2 (radial spoke head 10 homolog B2)
- KCNJ11 (potassium inwardly rectifying channel subfamily J member 11)
- LINC00309 (long independently transcribed non-coding RNA 309)
- ZDHHC13 (zDHHC palmitoyltransferase 13)
- PTGER3 (prostaglandin E receptor 3)
- SEC62 (SEC62 preprotein translocation factor)
- LRP8 (LDL receptor related protein 8)
- DICER1-AS1 (DICER1 antisense RNA 1)
- CLMN (calmin)
- HMGA2 (high mobility group AT-hook 2)
- RNASEH2B (ribonuclease H2 subunit B)
- SLC43A3 (solute carrier family 43 member 3)
- CAPZA3 (capping actin protein of muscle Z-line subunit alpha 3)
- FANCB (FA complementation group B)
- TM9SF3 (transmembrane 9 superfamily member 3)
- PLEKHG4 (pleckstrin homology and RhoGEF domain containing G4)
- DNAJB2 (DnaJ heat shock protein family (Hsp40) member B2)
- GPT2 (glutamic--pyruvic transaminase 2)

Decreased expression (66):
- SLC4A3 (solute carrier family 4 member 3)
- DDX51 (DEAD-box helicase 51)
- CALML3 (calmodulin like 3)
- SUSD3 (sushi domain containing 3)
- DIRAS1 (DIRAS family GTPase 1)
- SURF1 (SURF1 cytochrome c oxidase assembly factor)
- RNASET2 (ribonuclease T2)
- TRD (T cell receptor delta locus)
- AGAP2 (ArfGAP with GTPase domain, ankyrin repeat and PH domain 2)
- CCT6A (chaperonin containing TCP1 subunit 6A)
- METTL2A (methyltransferase 2A, tRNA N3-cytidine)
- CCT2 (chaperonin containing TCP1 subunit 2)
- IQCH (IQ motif containing H)
- SLC25A6 (solute carrier family 25 member 6)
- BCAN (brevican)
- SNORD114-3 (small nucleolar RNA, C/D box 114-3)
- IWS1 (interacts with SUPT6H, CTD assembly factor 1)
- SYNDIG1 (synapse differentiation inducing 1)
- GCNT2 (glucosaminyl (N-acetyl) transferase 2 (I blood group))
- MIR7-3HG (MIR7-3 host gene)
- ABLIM2 (actin binding LIM protein family member 2)
- HDC (histidine decarboxylase)
- TMEM33 (transmembrane protein 33)
- SMIM3 (small integral membrane protein 3)
- CHMP1A (charged multivesicular body protein 1A)
- C19orf48P (chromosome 19 open reading frame 48, pseudogene)
- SSU72 (SSU72 homolog, RNA polymerase II CTD phosphatase)
- CERS5 (ceramide synthase 5)
- MTBP (MDM2 binding protein)
- ARHGDIA (Rho GDP dissociation inhibitor alpha)
- FAM181B (family with sequence similarity 181 member B)
- ANO2 (anoctamin 2)
- MAP1B (microtubule associated protein 1B)
- PPM1B (protein phosphatase, Mg2+/Mn2+ dependent 1B)
- SYT4 (synaptotagmin 4)
- GMPS (guanosine monophosphate synthase)
- WFDC8 (WAP four-disulfide core domain 8)
- OSBPL7 (oxysterol binding protein like 7)
- HNRNPA1 (heterogeneous nuclear ribonucleoprotein A1)
- LSM3 (LSM3 homolog, U6 small nuclear RNA and mRNA degradation associated)
- KASH5 (KASH domain containing 5)
- FSCN1 (fascin actin-bundling protein 1)
- KIZ (kizuna centrosomal protein)
- SLC2A5 (solute carrier family 2 member 5)
- MRPL9 (mitochondrial ribosomal protein L9)
- CYP2R1 (cytochrome P450 family 2 subfamily R member 1)
- PGK1 (phosphoglycerate kinase 1)
- PNRC2 (proline rich nuclear receptor coactivator 2)
- TJP3 (tight junction protein 3)
- WNT2B (Wnt family member 2B)
- RTEL1 (regulator of telomere elongation helicase 1)
- PHYH (phytanoyl-CoA 2-hydroxylase)
- HLA-DOB (major histocompatibility complex, class II, DO beta)
- IL20RA (interleukin 20 receptor subunit alpha)
- SIGLEC7 (sialic acid binding Ig like lectin 7)
- COL5A2 (collagen type V alpha 2 chain)
- LOC728485
- WBP4 (WW domain binding protein 4)
- UXS1 (UDP-glucuronate decarboxylase 1)
- NUDT19 (nudix hydrolase 19)
- HACL1 (2-hydroxyacyl-CoA lyase 1)
- PLLP (plasmolipin)
- NR3C1 (nuclear receptor subfamily 3 group C member 1)
- SASH3 (SAM and SH3 domain containing 3)
- RPL3 (ribosomal protein L3)
- ZNF492 (zinc finger protein 492)
